# MCF7 BMS-265246 10NM 24H

Organism: Homo sapiens
Source: Enrichr library Sciplex Drug Perturbation Signatures 2025
Set type: genes differentially expressed after treatment with a drug or compound
Resource: https://jaspar.elixir.no/

Up-regulated or higher (497):
ZZZ3, LURAP1L, FARSA, TMEM147, ICMT, WDR75, EXTL3, LDLRAD4, DNAJC22, CABLES1, KMT2C, LARS1, PIK3C2A, ULK4, NFIB, SACK1B, TBC1D1, MGAT4A, CCSER2, EMCN, ZMYND11, GSK3B, SLC38A1, CENPP, ATXN7L1,
WDR44, ITSN1, MBOAT7, LARP4B, SMC6, SMARCC1, NRDC, SOS1, CCT3, CMIP, RBPJ, TLK1, YTHDF1, SIDT1, NCKAP5, NCAM2, TTC28, SLCO3A1, RPS6KB1, RPS2, NAA25, EHBP1, WNK1, DLG5, PTPN9,
SCLT1, ADIPOR2, AP2A1, TAF3, NPNT, PSMA3, TGOLN2, NPM1, GNAQ, FUS, PEAK1, DCAF6, EMC10, ZCCHC7, MAPKAP1, SP3, PGCKA1, DNASE1L1, SIPA1L1, PLK2, NUP93, N4BP3, NUP205, AP1M2, PITPNA,
NSMCE2, CHPF, NCOR2, KRT18, SLC31A1, GFRA1, PDE7A, ELAPOR1, CCT5, METRNL, NABP2, CDC37, EMP2, CALCR, ALCAM, SDF4, AFTPH, GREB1L, POLD2, CKAP5, CADPS2, WDR59, GLG1, TAOK1, GSE1,
MED12, PSD3, NPLOC4, GNGT1, ZNF217, TSLIG1, CENPB, RPS3, RPL32, STARD13, NFATC3, DENND4C, ABCE1, DENND1A, RHOBTB3, MTR, SPATA20, RRBP1, DSTYK, HMCN1, PERP, EHMT2, IGFBP5, PTPRS, RACK1,
ARL6IP1, FLNA, AHCTF1, PGR, TMEM150C, ZNF804B, SH3D19, ACTG1, PBX3, KTN1, SLC2A13, PBX1, ST3GAL1, EXOC4, ARRDC1, FBXW7, DRAM1, TANC2, MTHFD1L, RGS6, TMX4, SLC35B1, BOD1, CDV3, PRXL2A,
PRKN, RABGAP1, SF3B2, FLNB, EFTUD2, MACROD2, HIP1, COP1, RAD51B, NECAB1, AKAP13, MMAB, ATRX, ZC3H13, CTNNA1, EIF3H, RPL3, RPS4X, PTPRG, PUM3, GPC6, STRN3, MZT2A, HDGF, NOL10,
BACE2, ATP8A2, TMX1, ADAMTS19, DNMBP, SERPINA3, ZFHX3, DDX56, HERC4, CASK, BABAM2, PDIA5, TENM3, TMED3, PSMB5, NIPBL, IMPDH1, MIA3, PCMTD2, KANSL1, SLC4A7, SLC1A5, POLR2A, FTL, MGP,
NDUFAF6, TASOR, NR6A1, LY6E, SLC30A5, MED13, METRN, NDUFB11, SSR3, LYPD6, SRGAP1, SCARB1, CSDE1, KPNB1, AKAP11, RAD23B, FBXW8, ABCC5, SUPT3H, KHSRP, STC2, NINL, HNRNPR, DEGS2, KPNA1,
CLTC, MIGA2, FAM107B, STARD10, EI24, SPATS2, MPP2, EIF3E, PRRC2C, PRKDC, FTSJ3, JARID2, S100PBP, SLC39A6, APP, DHCR24, ZFC3H1, BMP7, ITSN2, MAST4, ESF1, PACS1, NRCAM, PRR11, DCTN2,
ZNF106, IGFBP4, CDC42BPB, RUNX1, CHLSN, SLTM, SHISA9, AGTRAP, DNAJC10, RPUSD1, CD44, DNTTIP2, TOP2A, CCN5, RFC3, HEATR1, SSR2, CUX1, TUFM, PTPN21, RPS18, SETD3, CLDN7, SLC25A2, THSD4,
DOCK6, RNASEK, MTG2, SNX27, DTNA, TRPS1, TMEM184C, EFCAB14, ECE1, CYB561, NOLC1, TMTC2, DNAJC1, MLEC, IMMP2L, CLDN3, EFNA5, SHISA2, ASXL2, NRF1, CDKAL1, ITFG1, GAN, NELL2, ERBB4,
RB1CC1, FAR1, SCFD1, ATP6V0B, TMBIM6, UBE2E1, EPHA7, PIK3R1, SYTL2, PLXNA4, YWHAG, SGCG, SLC6A14, DICER1, EIF3B, ATAD2B, XYLT1, AFAP1, UBE3D, OAZ1, CCNI, GPHRA, ATRN, GALNT18, NPTN,
NDUFA13, QSOX1, PLXND1, CEP78, TMEM14B, ZNF385B, YBX1, SDC1, SLC30A7, RALGAPA1, CNKSR3, CELSR2, TRPM7, ANKRD17, PPIB, CCND1, FITM2, MAP3K1, SSR4, LONP1, ZFAND3, LRRC1, CD151, BICD2, LTBP1,
PTPRA, POLG2, URGCP, ARID2, JTB, DNAH14, ZNRF1, TRIM62, RPL18A, GNPTAB, ANKS1A, FNDC10, PIP5K1C, PDXK, MALRD1, BANP, MSI2, NHS, VEZF1, OSBPL9, SRBD1, BRD3, H2AJ, CA12, RAB2A,
NR2F2, LARGE1, CAMKMT, PPM1L, MRTFA, PDZD8, PABPC1, PCBP2, SEMA3C, SQLE, CSK, SYNGR2, RALGPS2, HIBADH, ENAH, BCL2, MUC16, EIF2S3, CCDC171, AGPAT2, ESR1, DPEP2, AHNAK, DSPP, ZCCHC14,
SEC61A1, LMTK2, CCSER1, XRN1, SEPTIN11, SORT1, MAPK9, NSMAF, IGF1R, KRT8, STYXL1, TAB2, FOXA1, PLXDC2, KIDINS220, EVL, GTF3A, HSPH1, HECTD1, SLC24A3, HTATSF1, TMOD3, STT3B, PSMD12, PALS1,
NRBP1, HMGB1, SCUBE2, ANKRD50, RIC1, ASTN2, TBC1D5, TRAPPC9, PAPOLA, ELP2, YIPF2, ORAI2, CUEDC1, PCYOX1, TOM1L2, TUBD1, NAV1, SRMS, MCCC1, GNA14, MACF1, VAC14, PTPN18, SNX29, CSTPP1,
POU2F1, HUWE1, ATXN7, DCAF10, INVS, RPL13A, MAMLD1, CLASP2, TXLNG, SCD, GLCCI1, SULF2, PTPN14, TENT4A, EMB, PREX1, HIVEP3, FGF12, ANO10, DHCR7, HCFC1, LMAN2, DMXL2, CDK5RAP2, EPHA4,
MIA2, MGAT5, DNM2, SLC3A2, TARS2, TESK2, DPP7, RPN1, SAPCD2, GNS, ARHGAP21, CALM1, IP6K1, CST3, SYT12, DNAJC5, LPCAT1, CELSR1, KAZN, AGR2, P4HTM, AEBP2

Down-regulated or lower (499):
ABAT, ABCA12, ACSL3, ACTN4, ACYP2, ADAR, ADCY1, ADCY9, ADNP, AFF4, AGAP1, AK1, ALMS1, ANK3, ANKS1B, ANP32A, ANXA2, AOPEP, APPBP2, ARB2A, AREG, ARF4, ARHGAP17, ARHGEF10L, ARID4B,
ARID5B, ARIH1, ARMC9, ARSG, ASCC3, ASH1L, ATAD2, ATF7IP, ATP1A4, ATP5F1B, ATP9A, ATRNL1, ATXN2, B4GALT1, BAG1, BASP1, BAZ1A, BAZ2B, BBX, BCAS1, BCAS2, BCAS3, BCAS4, BICD1, BLVRB,
BRD4, BRIP1, CADM1, CAPZA1, CASP2, CASTOR2, CBFA2T2, CCDC125, CCDC170, CCT2, CD46, CD55, CDC27, CDC42SE2, CDH15, CDK6, CEMIP2, CHD7, CLASP1, CLIC4, CLIP1, CLSTN2, CMYA5, CNOT6, COG4,
COPB1, COPE, COPS6, CORO1B, COX7C, COX8A, CPT1A, CSE1L, CSNK1A1, CTBP2, CTNNA3, CTNND2, CTSD, CYRIB, DAND5, DDX39B, DDX42, DDX6, DEK, DHX15, DIAPH1, DLC1, DNAAF9, DOCK1, DOP1B,
DPP9, DRC8, DSCAM, DSTN, DUSP16, DYNC1H1, E2F3, EDF1, EEF1A2, EEIG1, EEIG2, EGR1, EIF2AK2, EIF4B, EIF4G1, EIF5, ELOVL5, EMC3, ENSA, EPB41L2, EPB41L5, EPHB4, ERBB3, ERBIN, ESRP1,
EZR, FAM193A, FAU, FERMT2, FNBP1, FOXO3, FOXP1, FRS2, FXYD3, FZD6, FZR1, GALNT10, GAPDH, GATA3, GBE1, GFOD2, GOLGA4, GOLPH3L, GPATCH8, GPHN, GPRC5A, GRB2, GREB1, GTF3C2, H1-10,
H2AC6, H2BC5, H3-3B, HAT1, HDHD3, HEATR5B, HELZ2, HERC6, HIF1A, HIPK2, HNRNPC, HNRNPD, HNRNPF, HNRNPU, HNRNPUL1, HOOK2, HS6ST3, HSH2D, HSP90AA1, IDH2, IFI27, IFI6, IFITM3, INPP4B, IQCN,
IQGAP1, IRF3, IRS1, ISG15, ITGAV, ITGB4, ITPKC, JMJD1C, JPT1, JUN, JUP, KAT6B, KDM5B, KHDRBS1, KIAA1217, KIF1B, KLF6, KLHDC10, KLHL18, KMT5B, KRT19, LAPTM4A, LATS1, LCOR, LDLR,
LGALS3, LGALS3BP, LIMK2, LLGL2, LMNA, LNPEP, LOC102724023, LOC112694756, LONRF2, LPP, LRCH1, MACC1, MAP3K20, MAP3K5, MAP4, MAPK1, MAPK1IP1L, MARCHF6, MARK3, MBD5, MBTPS1, MCU, MDM2, MECP2, MEF2A,
MIDEAS, MIS18BP1, MKI67, MLLT3, MLPH, MNAT1, MROH1, MYADM, MYH9, MYL6, MYO15B, MYO16, MYO1E, MYO5C, MYO9A, MYOF, NCOA2, NCOA3, NEBL, NEDD4, NEDD8, NEDD9, NFAT5, NFATC2, NHSL1,
NOP58, NPAS3, NR4A1, NRIP1, NSD2, NT5C3A, NT5DC3, NTN1, NUCKS1, NUMA1, ORC5, OSGIN2, PACSIN2, PAFAH1B1, PAN3, PARD3, PARD6B, PARP14, PARP9, PATJ, PBRM1, PCM1, PCNX2, PCNX4, PCSK6,
PDCD4, PER2, PFKFB3, PFN1, PGK1, PHACTR2, PHACTR4, PHF3, PHIP, PIP5K1A, PITPNC1, PKIB, PKM, PKN2, PLCB1, PLCB4, PLEKHA6, PPM1D, PPP1R13L, PPP2R5C, PPP2R5E, PPP3CA, PPP6C, PRC1, PRICKLE2,
PRKAR2A, PRKCA, PRKCE, PRKCSH, PROSER2, PRRT3, PSEN1, PSMD1, PSMD6, PSME1, PSPC1, PTGES3, PTPN1, PTPRF, PTPRK, RAB31, RAD51C, RBL1, RBM39, RBM47, RBPMS, RDX, REPS1, REV3L, RFWD3,
RHOA, RHPN2, RIGI, RMND1, RNASE3, RNF130, RNF168, RNF213, RNF216, RPL10A, RPL14, RPL15, RPL23A, RPL28, RPL30, RPL34, RPL35A, RPL37, RPL37A, RPLP0, RPLP1, RPLP2, RPRD2, RPS14, RPS5,
RPS6KA5, RPS9, RRM1, RSRC2, RTN4, S100A10, SASH1, SCAMP2, SCARB2, SDK1, SEC11A, SEC16A, SEC31A, SECISBP2L, SENP5, SEPTIN9, SERBP1, SETBP1, SETD1B, SETD5, SETD7, SFTPA2, SFXN2, SGPP1, SIAH2,
SIRT1, SKA2, SKIL, SKP1, SLC16A6, SLC25A24, SLC25A25, SLC25A36, SLC38A2, SLC43A2, SLC7A2, SLC9A7, SMAD3, SMARCA2, SMCHD1, SMURF1, SMURF2, SMYD3, SNX1, SOS2, SP100, SPIDR, SPINT1, SPINT2, SPOP,
SPOPL, SPPL2A, SPTSSB, SQSTM1, SRPK2, SSBP2, STAG2, STAT1, STAT2, STAU1, STK24, SULT2B1, SUPT16H, SUSD6, SYAP1, SYCP2, SYNE2, TAC4, TAMM41, TANK, TAOK3, TAPBP, TBCD, TBL1XR1, TCF12,
TCF7L2, TENT2, TFDP2, TFF1, TIAM1, TIAM2, TLE1, TMED10, TMEM117, TMEM164, TMF1, TMPRSS4, TNRC18, TOP1, TOP6BL, TPM1, TPM3, TPM4, TPT1, TPX2, TRA2A, TRAP1, TRIM33, TRIM37, TRIM56,
TSC22D1, TUFT1, TUG1, TXNIP, UBB, UBC, UBE2E2, UBE2H, UBL3, UBP1, UGDH, UNC45A, UNK, USP34, UTRN, VAPA, VAPB, VCL, VMP1, WAC, WASL, WDFY3, WDR26, WEE1, WSB1,
WWP2, XBP1, XIAP, XPO1, XPO5, YME1L1, YWHAZ, ZBTB4, ZC3H14, ZC3H7B, ZC3HAV1, ZFAND6, ZHX2, ZMYND8, ZNF292, ZNF367, ZNF429, ZNF638, ZNF652, ZNF704, ZNF83, ZNFX1, ZSWIM6, ZZEF1
